# LJP008 HEPG2 24H-I-BET-3.33

Organism: Homo sapiens
Source: Enrichr library LINCS L1000 Chem Pert
Set type: genes differentially expressed after treatment with a drug or compound
Resource: https://clue.io/

Up-regulated or higher (44):
- AKAP12 (A-kinase anchoring protein 12)
- ATF3 (activating transcription factor 3)
- BNIP3L (BCL2 interacting protein 3 like)
- BST2 (bone marrow stromal cell antigen 2)
- CALM1 (calmodulin 1)
- CPM (carboxypeptidase M)
- CRISPLD2 (cysteine rich secretory protein LCCL domain containing 2)
- DUSP22 (dual specificity phosphatase 22)
- DUSP6 (dual specificity phosphatase 6)
- FABP7 (fatty acid binding protein 7)
- FADS3 (fatty acid desaturase 3)
- FBXO21 (F-box protein 21)
- FEZ1 (fasciculation and elongation protein zeta 1)
- FOXO4 (forkhead box O4)
- GAS1 (growth arrest specific 1)
- IFI27 (interferon alpha inducible protein 27)
- LGALS3 (galectin 3)
- MICAL2 (microtubule associated monooxygenase, calponin and LIM domain containing 2)
- MME (membrane metalloendopeptidase)
- MNAT1 (MNAT1 component of CDK activating kinase)
- MT1E (metallothionein 1E)
- MT1F (metallothionein 1F)
- MT1G (metallothionein 1G)
- MT1H (metallothionein 1H)
- MT1HL1 (metallothionein 1H like 1)
- MT1X (metallothionein 1X)
- MT2A (metallothionein 2A)
- PALLD (palladin, cytoskeletal associated protein)
- PIM1 (Pim-1 proto-oncogene, serine/threonine kinase)
- PTCH1 (patched 1)
- QPCT (glutaminyl-peptide cyclotransferase)
- RALBP1 (ralA binding protein 1)
- RARRES1 (retinoic acid receptor responder 1)
- RASSF2 (Ras association domain family member 2)
- RETREG1 (reticulophagy regulator 1)
- RGS13 (regulator of G protein signaling 13)
- SNX11 (sorting nexin 11)
- SULT1C2 (sulfotransferase family 1C member 2)
- TGFBR3 (transforming growth factor beta receptor 3)
- TMSB15A (thymosin beta 15A)
- VCL (vinculin)
- VPREB3 (V-set pre-B cell surrogate light chain 3)
- WLS (Wnt ligand secretion mediator)
- ZSCAN18 (zinc finger and SCAN domain containing 18)

Down-regulated or lower (67):
- AHNAK2 (AHNAK nucleoprotein 2)
- APOA2 (apolipoprotein A2)
- AQP3 (aquaporin 3 (Gill blood group))
- BDH1 (3-hydroxybutyrate dehydrogenase 1)
- CA12 (carbonic anhydrase 12)
- CD24 (CD24 molecule)
- CD34 (CD34 molecule)
- CD74 (CD74 molecule)
- CEACAM5 (CEA cell adhesion molecule 5)
- CEACAM6 (CEA cell adhesion molecule 6)
- CLEC2B (C-type lectin domain family 2 member B)
- COL15A1 (collagen type XV alpha 1 chain)
- COL1A1 (collagen type I alpha 1 chain)
- CSTA (cystatin A)
- DHRS3 (dehydrogenase/reductase 3)
- DKK1 (dickkopf Wnt signaling pathway inhibitor 1)
- EDN1 (endothelin 1)
- EREG (epiregulin)
- FABP5 (fatty acid binding protein 5)
- FGFR3 (fibroblast growth factor receptor 3)
- GABRE (gamma-aminobutyric acid type A receptor subunit epsilon)
- GPR88 (G protein-coupled receptor 88)
- GUCY1A1 (guanylate cyclase 1 soluble subunit alpha 1)
- GUCY1B1 (guanylate cyclase 1 soluble subunit beta 1)
- HMOX1 (heme oxygenase 1)
- HSPB1 (heat shock protein family B (small) member 1)
- ICAM3 (intercellular adhesion molecule 3)
- IGFBP4 (insulin like growth factor binding protein 4)
- IGKC (immunoglobulin kappa constant)
- IL1R2 (interleukin 1 receptor type 2)
- IL1RN (interleukin 1 receptor antagonist)
- INHBB (inhibin subunit beta B)
- ITM2A (integral membrane protein 2A)
- KRT16 (keratin 16)
- KRT6A (keratin 6A)
- LPAR6 (lysophosphatidic acid receptor 6)
- LY6E (lymphocyte antigen 6 family member E)
- MMP3 (matrix metallopeptidase 3)
- MUC5B (mucin 5B, oligomeric mucus/gel-forming)
- MYO1B (myosin IB)
- OXA1L (OXA1L mitochondrial inner membrane insertase)
- PI3 (peptidase inhibitor 3)
- PLK2 (polo like kinase 2)
- POLE2 (DNA polymerase epsilon 2, accessory subunit)
- PPP1R3C (protein phosphatase 1 regulatory subunit 3C)
- RGS5 (regulator of G protein signaling 5)
- RNASE1 (ribonuclease A family member 1, pancreatic)
- S100A9 (S100 calcium binding protein A9)
- SDC2 (syndecan 2)
- SERPINB13 (serpin family B member 13)
- SHB (SH2 domain containing adaptor protein B)
- SLCO4A1 (solute carrier organic anion transporter family member 4A1)
- SPINK5 (serine peptidase inhibitor Kazal type 5)
- SPP1 (secreted phosphoprotein 1)
- SPRR1A (small proline rich protein 1A)
- SPRR1B (small proline rich protein 1B)
- SPRR2B (small proline rich protein 2B)
- SPRR3 (small proline rich protein 3)
- SRD5A1 (steroid 5 alpha-reductase 1)
- STC1 (stanniocalcin 1)
- TBC1D9 (TBC1 domain family member 9)
- TCFL5 (transcription factor like 5)
- TF (transferrin)
- TGFBI (transforming growth factor beta induced)
- TM4SF1 (transmembrane 4 L six family member 1)
- TTR (transthyretin)
- VCAN (versican)
